Organism: Homo sapiens
Source: Enrichr library RummaGEO DrugPerturbations 2025
Set type: genes differentially expressed after treatment with a drug or compound
Resource: https://rummageo.com/

Up-regulated or higher (309):
SKAP1, SOX13, HOXB7, PGBD5, SMIM42, KIF18A, SLC44A3, NANOS1, HNF1B, HOXD4, RNF144A, ZIC4, SF3A2, SLC60A2, BCL2L1, KMT5B, MAP7D3, TSHZ1, TMEM255A, HES3, BCL7A, APOBEC3H, ABCA3, LETM2, BSN,
LRRC31, PCM1, FBXO43, TAF15, TRIM59, RACGAP1, MOB3B, SLC25A23, SESTD1, SLC17A6, EPB41L1, PKNOX2, FSD1L, CCDC175, RASL11B, CNTNAP3B, SIGLEC10, NMUR2, CNKSR3, P2RY14, GNAZ, STEAP2, ZSWIM9, EME1, UXS1,
KIAA0408, LRIG1, LZTS1, MDC1, SOX3, FAM131B, HOXD3, N4BP3, FN3K, TANC1, CYP2U1, GLI2, ZEB2, PDPN, MED11, CYB5R5, IRX1, USH1C, CLU, CELSR1, RAB23, EPB41L5, ITGA2, IRS2, H4C15,
EFNA5, TSPAN18, DRAXIN, MEPCE, CKAP2, FNDC5, CDC42BPA, FMO3, ACSM3, ASRGL1, SRCIN1, APBA2, EPDR1, KIFC1, NALF1, ZNF618, CHD7, BTBD3, ANKRD12, TSHZ3, CDKL2, NHLRC3, CPB2, CTDSPL, CDH4,
ONECUT1, KCNQ4, RTN3, STEAP1, KBTBD11, NACC2, CAMKK1, CERCAM, CLEC4F, FSHB, CCDC181, OR56B1, ZIC1, SEPTIN4, MYLK, OLIG3, COBL, CFH, CELSR2, ABCC4, PPP4R4, ARNT2, GRAMD1C, GLIS2, H3C7,
SLC15A3, PREX2, WASF3, GPS2, CHRNA10, CHRDL1, NUDT8, FAT1, DNAJC18, ELP4, REL, HNF4G, SCN3A, PRODH2, KLHDC7A, RIMKLB, EEF1G, NEUROG2, ARPIN-AP3S2, FGFR4, MYL2, SEMA4G, CRABP2, IBA57, IL5,
NEK3, FAM124A, FUT9, HNRNPA1L3, PPP1R9A, AKTIP, WIF1, WWC1, CA14, SYNDIG1, SPAG1, THSD4, OR10K1, NUTM2F, ARHGEF28, OR52L1, CA4, PITPNM3, CDH12, SRRM4, SF1, FANCD2OS, HOGA1, H2BC21, LRRN1,
H2BC5, HNRNPA1L2, PRRG1, PLD5, NEK5, NRXN2, CUX2, H1-3, TFAP4, H2AC21, KLHL38, NAP1L1, ARHGEF7, ATP8A1, PIMREG, C1QTNF5, CHRNA4, CKAP2L, TMEM178B, MANSC1, DRC3, SOSTDC1, CTXN2, MRGPRX3, KIAA1671,
TENT5B, TTPA, CLSTN1, NME5, SP2, CARHSP1, SPAG9, FIGNL1, H2BC26, MBNL3, CORO2B, CD24, CFAP184, PRR36, TRIM2, ARHGAP39, STK33, SOX2, FAN1, PRPF40B, HNRNPUL2, DOCK3, NRCAM, PRODH, GRID1,
ACBD7, SLC25A26, FCAMR, INCENP, CENPF, EPHB1, GLI3, PCDHB7, RAB8B, ALDH1L1, TNRC6C, BFSP1, TTBK1, ELAVL2, LHCGR, GAL3ST1, SKI, SLAIN1, CHD1, MTCL3, CENPV, VAX2, REEP6, H2BC15, PRR15L,
RHBDL3, GABRA3, SCUBE2, PTAR1, SORCS1, RAB6B, H1-0, C2CD5, SIK2, NSD2, ZBTB24, CKB, POU2F1, IFT22, CD207, HOXB8, TCF7L1, FAM110B, PIGM, TEF, XNDC1N, BCO1, RPL5, PLPPR2, RGMA,
PIP4K2A, PCDH18, WDR17, HOXD1, SEMA4D, IFT54, VWA5B1, TOP2A, LIMCH1, NAIP, TTC7A, FRRS1L, SULT1C4, PPIAL4C, CWC22, HOMER2, DOCK10, FGFR1, PKP4, SLC25A30, CREBBP, H2BC18, SULT1C3, STOX1, PRL,
REEP2, AMPH, LCTL, PRSS35, SIPA1L3, URM1, ARRB2, ONECUT2, EMD

Down-regulated or lower (637):
EPHA3 CYP2C19 DMRTA1 RAB18 MVK ADGRL2 CBLN3 ELOVL6 THBD GSTK1 KDM7A GIMAP6 ACTN4 CTNNB1 ANXA3 ALS2CL C1orf210 MRC1 C1GALT1 ALDH1A2 SURF4 HMCN1 ARCN1 PSD2 S100A11
TRIM9 VWDE IRF2BPL ITPR1 PERP PARP3 ITM2C RNF7 KIF5B MICOS13 MYO18A ZNF701 SERPINB1 HEY2 EPHB4 BGN CCBE1 SYNM TRDN ETS2 SGCB COL5A2 VCL ARF1 SIPA1L2
CRISPLD2 SMIM29 DUSP10 CYP26B1 CYLC2 CDC42EP3 TMEM92 NPTN BAZ1A TPM4 TMBIM1 PGM2L1 LPAR6 USP53 C14orf39 RAB6A LRP10 PHLDA1 MAP9 MCC CNGB1 PAQR5 ICAM5 SLC51B USP28
TRIM60 RSU1 ADGRF4 PINK1 RALYL ENC1 BEX4 C11orf52 TMLHE ZNF24 ICAM4 PIK3CA DIO3 FMOD GMPR PRKAR1A CAPNS1 FAM91A1 ALKBH5 COPB2 SLC27A6 SERPINB6 SMIM30 FAM9C CDH15
LACTB SPRY2 EPB41L3 SLFN12 HTR1E RHOBTB2 REP15 MINPP1 MRS2 LANCL1 NBDY ZNF320 PPM1J LGI4 LAMTOR5 CDC42SE1 IFITM3 PAPSS1 CTSB SLC10A4 COLGALT2 BMPR2 CEP85L GLS2 EGFLAM
ZNF614 PHKA1 TNS2 RAB31 BOK KLF11 MATN4 CASTOR1 CAPZA2 APCDD1L UGCG LGALS1 ZNF641 DPP7 FGF8 SIX4 SLITRK2 SLC12A4 PITPNM1 PROX1 PRICKLE1 TMED7 RTKN IL18R1 OR10G8
TMEM200B MPPE1 BTBD1 CST1 POTEF PTGFRN PTPRT DNAAF3 MFGE8 CMKLR1 SLAMF1 ENDOD1 RHOC SCAMP1 FERMT2 MCOLN3 FUOM JAK3 TEP1 ADAMTS3 ITLN2 TOMM34 TUBB4B GPR3 KCNJ5
TIE1 TOR4A PSTPIP2 ZNF804A MPP2 KTN1 ITGA3 SAMSN1 SYNE4 ACSL3 PDCD2L HRC FDFT1 ITGB1 KRT18 RPL9 SEC24D PRNP FREM2 FES RXYLT1 FGF10 ADCY8 PVR ELL2
PTCHD1 HESX1 UTS2 PPM1A SP6 OCIAD2 CA3 PXDC1 ITGA5 NECAB1 SPRY1 CLIC1 HNMT WIPF1 TXNDC11 LHX1 TSG101 RTN2 LMO2 COPB1 TMEM26 CYFIP1 BPNT2 IGFBP6 GOPC
DRP2 LAPTM4A LAMC2 KYAT1 VWCE PRSS58 RAC2 CASP10 FOXF1 ARID3B PPP3CA KCNG1 UBASH3B IFNLR1 SLC16A12 STAP2 POLD4 TANK TNFSF14 HIBADH RHOD NDUFS5 TRPM6 WIPI1 DAD1
RNF19A TMEM54 MAML2 TRMT112 SLC9D1 FOXA2 TMEM50A FAM177A1 AQP4 GPR37 FAM241B ST3GAL2 NDUFAF5 PLEKHG4 FOXC1 NPR1 SLC2A14 OBSL1 HIP1R ANO4 UNC13D RGPD8 LAMB1 DENND2C PITX2
ADAMTS15 APBB1IP RNF6 DLC1 ERVH48-1 BST2 TBC1D5 SLC2A3 ANGPT2 GABBR1 LZTS3 DSCAM LIMA1 KCNK1 SC5D ACSF2 KDR IFITM2 SPATA20 IGSF3 KIF5C LAPTM4B MYL12A ARC TSLP
TMC6 AMHR2 GOLGA6A TGFBR2 ANGPTL2 KDM6A HAS2 LRFN5 CELF1 GCNT2 ZBTB1 NRP1 ARF4 PLAAT1 CSF3R ZFAND6 PCDHGC3 IL13RA1 RESF1 AMBN CTBS EYA1 FXYD1 TMC5 SOS1
PKIG CMTM6 ETV1 PLPPR5 HHEX ELFN1 LGMN COLEC12 TMSB10 GYPE SUSD1 TOM1L1 UNC93A HMGN1 PCDH9 EXOC3L1 IFI16 FOXQ1 SLC9C1 POU2F3 IL27RA PRSS2 GPX3 WFDC2 PARVG
MMP15 STK26 B2M ORAI3 NIPAL1 TMEM68 PLEK BCL7C PLAU PDE2A GADD45B SMAGP TCEAL9 COL6A1 CYP26A1 SLC41A1 ETS1 VWA5A TAC4 CCKBR SLC33A1 IQSEC3 SHC1 CDKL4 ARL4D
BCHE HPS6 TPK1 APLNR RNF14 PGM5 DUSP5 ABHD4 RAD51AP2 UNC119 TRH TACR1 PITRM1 SPMIP5 UNC13C DDX53 PTGER3 NPFFR2 SREBF2 SPMIP8 SELENOF CPXM1 SORD RAB17 LIN28B
TPCN1 SNX18 LMO7 CCDC68 SKIL FSHR HSPB8 DLX1 BNIP2 RCOR1 ARHGAP26 ABCA4 S1PR3 IGSF10 FLNA ZNF367 FAM89A NSMF YAF2 CYYR1 PPME1 ARHGEF40 OTX2 SLC4A3 DCLK3
KCNH8 MBL2 FHL2 FBN2 FLNB CD164 GPC2 VWC2L LAD1 DUSP4 SGCZ PPFIBP1 ZNF627 MSMO1 TNNC1 KANK1 RUBCNL ZNF816 GYS1 ACE SLC46A3 PTP4A3 OVOL2 LGR5 NETO1
PRTFDC1 CNOT6L FLRT2 TTC39A MPZL1 TLN2 ZNF469 LBHD1 STN1 COL6A2 VAMP7 RASL12 ELOVL1 MNAT1 NCR3LG1 MGAT4B TMEM252 PTPN6 RAB27A CDC50B CALD1 ACSS2 SIAH2 GGTA1 HIVEP2
PKHD1 ZNF697 ADIPOR1 UAP1 SLC9A9 GYPB ITM2B HSDL2 LHFPL1 SEMA3A ADAMTS1 PCDH20 PSKH2 MBOAT1 NAB2 MGST2 OR6T1 ZNF354A GPR108 GAB3 HSD17B11 PGGT1B DISC1 MBOAT7 FSTL5
CCDC141 PRSS22 IBTK SF3B6 OR8D4 ZNF160 CACNG7 B3GNT9 GRAP2 PGGHG SOS2 ATXN1 MMP14 SOX4 KCNA5 ZNF792 TCEAL8 TRPM4 ATAD1 LIFR PPIB WNT5A TLE5 SERTAD4 MYO1E
GATA6 KCNJ2 P3H2 SMARCA2 PTPRK ADA LRRC2 GFRA2 MACROH2A1 CHPF KLF7 SELENOW INF2 IL33R PTER MMP23B KL HIGD1A GATA4 CREB3L2 ADAM19 MAML3 SEC23A TDRP GAS2L1
SMOC2 MYO1B MAGED2 VASP TIMP1 RGL3 ACHE REPS2 LTN1 DUSP28 BLOC1S4 NCS1 LASP1 IDI1 CCDC90B CBFB PGM3 MAST4 RNF145 GALM SAMD3 HPGD HOXA13 CDH22 ITSN2
PAQR8 BLVRA SHH ZNF841 TBXAS1 EDIL3 MAFF DISP1 CHMP5 SEC61G KCNK13 NEDD1 HERC3 SEMA6B TMEM37 CYB5A PRDX4 TMEM119 TEX264 LRRFIP1 SPRY4 SPRY3 AMOTL1 TBX3 MIDEAS
HBD ARHGAP29 MYO6 MRC2 TGFB1 TAX1BP1 KIAA0825 PCSK7 EPOR TEX9 SLC25A40 STK10 CCN4 SPCS3 ECSCR ETV5 MFAP4 ZNF32 CAPN13 MRGBP TRIM58 ACTR1A MMAB MYO1D KCTD18
RIPOR1 SPANXA2 HMGCS1 ESRRG SCD NDFIP2 CHST9 TRHDE PDPK1 NFIX SHE DDHD1

Gene set: GSE85880,GSE85881 0 V 2 TRETINOIN HUMAN
Study: GSE85880, GSE85881
